7d PML
Rattus norvegicus, Enrichr library TG GATES 2020

Set type: genes differentially expressed in rat or human cells and tissues after a compound
Resource: https://toxico.nibiohn.go.jp/english/

Genes (123):
- Abcb1a (ATP binding cassette subfamily B member 1A)
- Abcc2 (ATP binding cassette subfamily C member 2)
- Abcg5 (ATP binding cassette subfamily G member 5)
- Abcg8 (ATP binding cassette subfamily G member 8)
- Acat2 (acetyl-CoA acetyltransferase 2)
- Adh1c (alcohol dehydrogenase 1C (class I), gamma polypeptide)
- Adh4 (alcohol dehydrogenase 4 (class II), pi polypeptide)
- Adh7 (alcohol dehydrogenase 7 (class IV), mu or sigma polypeptide)
- Adora2b (adenosine A2B receptor)
- Afdn (afadin, adherens junction formation factor)
- Afg1l (AFG1 like ATPase)
- Alas1 (5'-aminolevulinate synthase 1)
- ALDR5
- Arfip1 (ARF interacting protein 1)
- Por (cytochrome p450 oxidoreductase)
- Atp2b1 (ATPase plasma membrane Ca2+ transporting 1)
- Aurka (aurora kinase A)
- Aurkb (aurora kinase B)
- Bcl2l11 (Bcl2-like 11)
- Bcl6 (BCL6, transcription repressor)
- Bub1 (BUB1 mitotic checkpoint serine/threonine kinase)
- C18h18orf54 (similar to human chromosome 18 open reading frame 54)
- Ccna2 (cyclin A2)
- Ccnb1 (cyclin B1)
- Ccnb2 (cyclin B2)
- Ccnd1 (cyclin D1)
- Cdc20 (cell division cycle 20)
- Cdca3 (cell division cycle associated 3)
- Cdkn2d (cyclin dependent kinase inhibitor 2D)
- Cdkn3 (cyclin-dependent kinase inhibitor 3)
- Ceacam1 (CEA cell adhesion molecule 1)
- Cenpw (centromere protein W)
- Coq10b (coenzyme Q10B)
- Coq5 (coenzyme Q5, methyltransferase)
- Cry1 (cryptochrome circadian regulator 1)
- Cst8 (cystatin 8)
- Cyp1a2 (cytochrome P450, family 1, subfamily a, polypeptide 2)
- Depdc1 (DEP domain containing 1)
- Deptor (DEP domain containing MTOR-interacting protein)
- Dtx4 (deltex E3 ubiquitin ligase 4)
- Ect2 (epithelial cell transforming 2)
- Edem1 (ER degradation enhancing alpha-mannosidase like protein 1)
- Lbp (lipopolysaccharide binding protein)
- Enc1 (ectodermal-neural cortex 1)
- Epas1 (endothelial PAS domain protein 1)
- Eprs1 (glutamyl-prolyl-tRNA synthetase 1)
- F5 (coagulation factor V)
- Foxn3 (forkhead box N3)
- Galnt1 (polypeptide N-acetylgalactosaminyltransferase 1)
- GM4961
- Herpud1 (homocysteine inducible ER protein with ubiquitin like domain 1)
- Hes6 (hes family bHLH transcription factor 6)
- Hmgcr (3-hydroxy-3-methylglutaryl-CoA reductase)
- Hmgcs1 (3-hydroxy-3-methylglutaryl-CoA synthase 1)
- Hmmr (hyaluronan-mediated motility receptor)
- Hsd17b2 (hydroxysteroid (17-beta) dehydrogenase 2)
- Igfbp2 (insulin-like growth factor binding protein 2)
- Il6r (interleukin 6 receptor)
- Il6st (interleukin 6 cytokine family signal transducer)
- Jund (JunD proto-oncogene, AP-1 transcription factor subunit)
- Kif20a (kinesin family member 20A)
- Kif22 (kinesin family member 22)
- Kif23 (kinesin family member 23)
- Klf15 (KLF transcription factor 15)
- Knstrn (kinetochore-localized astrin/SPAG5 binding protein)
- Lama3 (laminin subunit alpha 3)
- Cdk1 (cyclin-dependent kinase 1)
- Letm1 (leucine zipper and EF-hand containing transmembrane protein 1)
- LOC102546784
- LOC102548472 (uncharacterized LOC102548472)
- Lpin1 (lipin 1)
- Lrp5 (LDL receptor related protein 5)
- Lrpprc (leucine-rich pentatricopeptide repeat containing)
- Mad2l1 (mitotic arrest deficient 2 like 1)
- Mgll (monoglyceride lipase)
- Mindy2 (MINDY lysine 48 deubiquitinase 2)
- Msmo1 (methylsterol monooxygenase 1)
- Mvd (mevalonate diphosphate decarboxylase)
- Nedd4l (NEDD4 like E3 ubiquitin protein ligase)
- Nr1d1 (nuclear receptor subfamily 1, group D, member 1)
- Nr1d2 (nuclear receptor subfamily 1, group D, member 2)
- Nuf2 (NUF2 component of NDC80 kinetochore complex)
- Nusap1 (nucleolar and spindle associated protein 1)
- Parpbp (PARP1 binding protein)
- Pbk (PDZ binding kinase)
- Pclaf (PCNA clamp associated factor)
- Pdp2 (pyruvate dehydrogenase phosphatase catalytic subunit 2)
- Pim3 (Pim-3 proto-oncogene, serine/threonine kinase)
- Pla2g12a (phospholipase A2, group XIIA)
- Plpp3 (phospholipid phosphatase 3)
- Pptc7 (protein phosphatase targeting COQ7)
- Prc1 (protein regulator of cytokinesis 1)
- Pttg1 (PTTG1 regulator of sister chromatid separation, securin)
- Racgap1 (Rac GTPase-activating protein 1)
- Rad51b (RAD51 paralog B)
- Rarres1 (retinoic acid receptor responder 1)
- Rbms3 (RNA binding motif, single stranded interacting protein 3)
- Rcan2 (regulator of calcineurin 2)
- Retreg1 (reticulophagy regulator 1)
- Rhbdf1 (rhomboid 5 homolog 1)
- RT1-CE5 (RT1 class I, locus CE5)
- Sack1d (scaffolding CK1 anchoring protein D)
- Sdc4 (syndecan 4)
- Sgms1 (sphingomyelin synthase 1)
- Slc16a10 (solute carrier family 16 member 10)
- Slc22a23 (solute carrier family 22, member 23)
- Slc39a14 (solute carrier family 39 member 14)
- Slc6a4 (solute carrier family 6 member 4)
- Slco1a4 (solute carrier organic anion transporter family, member 1a4)
- Snrpd1 (small nuclear ribonucleoprotein D1 polypeptide)
- Spc24 (SPC24 component of NDC80 kinetochore complex)
- Spc25 (SPC25 component of NDC80 kinetochore complex)
- St3gal1 (ST3 beta-galactoside alpha-2,3-sialyltransferase 1)
- St6galnac3 (ST6 N-acetylgalactosaminide alpha-2,6-sialyltransferase 3)
- Tm7sf2 (transmembrane 7 superfamily member 2)
- Top2a (DNA topoisomerase II alpha)
- Trim59 (tripartite motif-containing 59)
- Ube2c (ubiquitin-conjugating enzyme E2C)
- Ube2t (ubiquitin-conjugating enzyme E2T)
- Ubxn8 (UBX domain protein 8)
- Vav2 (vav guanine nucleotide exchange factor 2)
- Wipi2 (WD repeat domain, phosphoinositide interacting 2)
- Zc3h11a (zinc finger CCCH-type containing 11A)
